Set: TC-H-106
Species: Homo sapiens
Database: Enrichr library LINCS L1000 Chem Pert Consensus Sigs
Set type: genes differentially expressed after treatment with a drug or compound
Resource: https://maayanlab.cloud/sigcom-lincs/#/Download

Up-regulated or higher (246):
IL11RA, CCK, TBPL1, TFF1, CMTM6, TUBB2B, MMD, ZFP36L2, SORL1, LPP, SPRY4, ANG, TFF2, MDK, APLP2, PNMA2, CAV1, TMEM106C, BZW2, C4BPA, MFAP2, SOX9, DLC1, TACSTD2, EFEMP1,
ORM1, CP, ACKR1, CHI3L1, SLC26A2, LPIN2, HPGD, TRIM2, SMAGP, PDGFC, ITGB4, GPX7, NTRK2, CCNE2, ACTG2, AKAP1, TFPI2, FOXG1, GJA1, ADIRF, PPP1R3C, LGALS4, SERPINA1, PRSS23, GPRC5A,
SPINT2, AKAP12, CEACAM6, FCGBP, CNPY3, TSPAN5, CDC20, CD302, MAGED2, FHL1, PYCARD, APLNR, RIMS3, IGFBP2, PLLP, TP53I3, MUC5AC, GPX2, TCF12, ARHGDIB, ROBO1, IGFBP1, ALDOB, TM4SF1, MBNL1,
CHRDL1, ZNF586, KRT5, POSTN, HPGDS, MYO1B, SPARCL1, HOPX, ABCC3, FJX1, NET1, PAM, SEMA3A, HOMER1, APOA1, ID1, SERPINB1, IER3, AHNAK2, CANT1, PLCB1, ARHGAP29, CDK1, AGT, CD93,
CDH1, NT5E, ZNF589, TRAPPC4, RPRD1A, RRS1, BCHE, TLE1, VSIG4, APOC3, CALM3, CXADR, DUSP6, ASPH, MGP, CKLF, GUCY1A1, ANXA4, CLDN10, SHB, ADD3, ANXA1, AKR1B10, PTPRN2, SERPINB5,
SORBS1, ECT2, MLLT11, GRK5, TRH, LYZ, TFF3, FEZ2, RGCC, SLC4A7, INHBB, TGFA, AHR, CCN2, PRSS3, DKK1, PAMR1, RBBP8, ELK3, WASF1, NMU, IGFBP4, PODXL, SCRG1, RAPGEF5,
LAMB3, GPX3, AHSG, VNN1, TFPI, RPS4Y1, VDAC1, CA12, APOB, CD34, TSPAN7, CHPT1, CXCL8, SYNM, DERA, F2RL1, CYTL1, VAMP8, DLGAP5, PTN, AKR1C3, SLC17A9, DCPH1, ESR1, SPRY1,
FSCN1, STC1, MALL, PSD3, SOX4, CSRP2, STK39, LPAR6, EFNB2, FABP7, TWF1, ADGRE5, PEX2, ZSCAN18, DPYSL2, ADGRG2, KRT19, IL1RAP, ALDH1A3, PPP4R1, KRT15, TM7SF3, PCOLCE, SMAD1, GNLY,
FKBP1B, RAMP1, EDN3, AP2B1, EFNA1, PCDH17, PDGFRA, PROM1, GAP43, ACSL5, LRP4, SERPINB6, TPBG, WSB1, ELF3, SACS, CDC42, TOX, LPAR1, AQP1, MNAT1, TSPAN13, TMEM100, FAM107A, MST1R,
SCGB2A1, AGR2, G0S2, WWTR1, KRT8, DES, CNN1, NFATC4, TM4SF20, ID3, SUZ12, KLF10, LMO3, EMP1, GLRX, SLC1A1, KRT23, HSD17B2, HAMP, GPM6B, IGLL1

Down-regulated or lower (243):
ABCA8, ABHD4, ACO2, ACP5, ACSL1, ACSM3, AIM2, AKAP8, AKR1B1, ALDH1B1, AMACR, APOBEC3A, ARMC9, ASPA, AVPI1, BASP1, BCL2L13, BEX3, BPIFA1, BRD1, BST2, BTG2, CAPN3, CCDC92, CCL5,
CCN3, CCR7, CD27, CD37, CDK2AP1, CDKN1C, CEMIP, CHD7, CISD1, CLN3, COBLL1, COL4A5, CORO1B, CPEB1, CRISP3, CRTC3, CSF2RB, CTH, CTSA, CTSH, CXCL10, CXCL11, CXCL13, CXCL9, CYB5R1,
CYBB, CYP11A1, CYTIP, DACH1, DAPK1, DCN, DDX21, DEFB1, DEGS1, DHCR7, DIRAS3, DLK1, DNAJB9, DOCK10, DSE, DUSP2, EAF2, ECHDC2, EEIG1, EGR2, EGR3, EIF2S3, EPB41L3, EPPK1, ERMP1,
EVC, FAM193A, FASN, FCMR, FCN1, FGL2, FHOD3, FIS1, FMO1, FOLR1, FOXO1, FTH1, FXYD2, GALNS, GASK1B, GATAD1, GMPR, GNAS, GNS, GOLGA8A, GPC1, GPI, GPNMB, GPR137B, GTPBP1,
HBD, HGS, HLA-DQA1, HMG20B, HMOX1, HNMT, HSD3B2, HSPA1A, HSPA2, HSPA6, IARS2, IDO1, IFI30, IFI44L, IFIT3, IGFLR1, IL11, IL6, INSIG1, INSM1, IRF4, ISCU, JCHAIN, JUNB, KAZN,
KCNJ15, KCNN2, KCTD5, KLF4, KLHDC10, KLHL21, KYNU, LAP3, LGALS2, LONP1, LSS, MAFB, MAP3K5, MAP7, MCOLN1, MICALL1, MINK1, MMP12, MPHOSPH8, MX2, NAPA, NDRG2, NFE2L2, NID1, NKX3-1,
NPC2, NQO2, NR4A1, NR4A2, NSDHL, NVL, OGDHL, PACS2, PARVB, PCYOX1, PDGFD, PDGFRL, PDZK1IP1, PGAM1, PHYH, PIEZO1, PIEZO2, PIM2, PLA1A, PLAAT3, PLAT, PLD3, PLXNC1, POU2AF1, PPIF,
PRKAR2B, QPCT, QPRT, RAB4A, RASA4, RGS1, RPS5, RSAD2, RTL8C, RXRA, S100A12, S100A7, SAMHD1, SCD, SEL1L3, SERPINB2, SFRP4, SIK1, SLAMF1, SLAMF7, SLC12A8, SLC15A3, SLC25A13, SLC25A28, SLC31A2,
SLC6A8, SLC7A1, SOAT1, SPOCK2, SPR, SQLE, STAR, STAT1, SUPV3L1, TCEAL2, TCEAL9, TCL1A, TCN1, TCTN1, THBS1, TJP2, TLE4, TLR4, TM7SF2, TMEM147, TMEM255A, TNFAIP2, TNFRSF17, TOX3, TPP1,
TRIP6, TRPM3, TXNL4B, UBE2J1, UBE3C, UFC1, UQCRFS1, USP18, UVRAG, VLDLR, WT1, XAF1, ZBED1, ZBTB38, ZDHHC11, ZEB2, ZNF394, ZSWIM8
